Organism: Homo sapiens
Source: PTMsigDB
Category: sites that change under a drug in P100 assays

Proteins with sites that go up (73):
- ASAP3 (ArfGAP with SH3 domain, ankyrin repeat and PH domain 3): S286 up
- CDK3 (cyclin dependent kinase 3): Y15 up
- TMPO (thymopoietin): S351 up
- RBM10 (RNA binding motif protein 10): S89 up
- CDK2 (cyclin dependent kinase 2): Y15 up
- MACF1 (microtubule actin crosslinking factor 1): S1376 up
- PDCD11 (programmed cell death 11): S1360 up
- PALLD (palladin, cytoskeletal associated protein): S641 up
- CCNH (cyclin H): T315 up
- SRSF11 (serine and arginine rich splicing factor 11): S207 up
- BACC1 (BPTF associated chromatin complex component 1): S110 up
- ARFGAP1 (ARF GTPase activating protein 1): S361 up
- RBM15B (RNA binding motif protein 15B): S562 up
- CDK1 (cyclin dependent kinase 1): Y15 up
- POLDIP3 (DNA polymerase delta interacting protein 3): S127 up
- STK10 (serine/threonine kinase 10): T952 up
- MARK3 (microtubule affinity regulating kinase 3): S419 up
- SRRM1 (serine and arginine repetitive matrix 1): S874 up
- EMD (emerin): S171 up
- OSBPL3 (oxysterol binding protein like 3): S16 up
- AGAP1 (ArfGAP with GTPase domain, ankyrin repeat and PH domain 1): S422 up
- TOM1L2 (target of myb1 like 2 membrane trafficking protein): S479 up
- ETV6 (ETS variant transcription factor 6): S271 up
- BCL2L12 (BCL2 like 12): S242 up
- H1-10 (H1.10 linker histone): S31 up
- TRA2B (transformer 2 beta homolog): S97 up
- CTTN (cortactin): S261 up
- PCM1 (pericentriolar material 1): S93 up
- TRIM33 (tripartite motif containing 33): S1119 up
- CEP170 (centrosomal protein 170): S359 up
- MATR3 (matrin 3): S188 up
- UMPS (uridine monophosphate synthetase): S214 up
- NPM1 (nucleophosmin 1): T199 up
- TOP2B (DNA topoisomerase II beta): S1581 up
- NCOR2 (nuclear receptor corepressor 2): S67 up
- PRRC2C (proline rich coiled-coil 2C): S779 up
- MCM2 (minichromosome maintenance complex component 2): S13 up
- PPP1CB (protein phosphatase 1 catalytic subunit beta): T316 up
- RBMX2 (RNA binding motif protein X-linked 2): S188 up
- RSL1D1 (ribosomal L1 domain containing 1): S427 up
- BCLAF1 (BCL2 associated transcription factor 1): S268 up
- ZFP36 (ZFP36 zinc finger CCCH-type): S186 up
- TTYH3 (tweety family member 3): S496 up
- GLI2 (GLI family zinc finger 2): S970 up
- SCAF11 (SR-related CTD associated factor 11): S796 up
- LARP1 (La ribonucleoprotein 1, translational regulator): S548 up
- PRKD2 (protein kinase D2): S197 up
- ADD1 (adducin 1): S12 up
- MAGED2 (MAGE family member D2): S206 up
- CARHSP1 (calcium regulated heat stable protein 1): S30 up
- MAP1B (microtubule associated protein 1B): T1949 up
- CLASRP (CLK4 associating serine/arginine rich protein): S294 up
- BYSL (bystin like): S98 up
- ASF1B (anti-silencing function 1B histone chaperone): S198 up
- SMG7 (SMG7 nonsense mediated mRNA decay factor): S781 up
- PLEKHA5 (pleckstrin homology domain containing A5): S855 up
- NSD3 (nuclear receptor binding SET domain protein 3): S585 up
- ERC1 (ELKS/RAB6-interacting/CAST family member 1): S21 up
- PAK4 (p21 (RAC1) activated kinase 4): S104 up
- BCLAF3 (BCLAF1 and THRAP3 family member 3): S15 up
- SIPA1L1 (signal induced proliferation associated 1 like 1): S1127 up
- PHF3 (PHD finger protein 3): S1925 up
- PRP4K (pre-mRNA processing factor kinase PRP4K): Y849 up
- EHD2 (EH domain containing 2): S468 up
- ATRX (ATRX chromatin remodeler): S731 up
- NOLC1 (nucleolar and coiled-body phosphoprotein 1): S538 up
- ZC3H18 (zinc finger CCCH-type containing 18): S868 up
- LDB1 (LIM domain binding 1): S302 up
- LMNB1 (lamin B1): S391 up; S393 up
- ERBIN (erbb2 interacting protein): S857 up
- PLEC (plectin): S4386 up
- LUC7L2 (LUC7 like 2, pre-mRNA splicing factor): T17 up
- ELF4 (E74 like ETS transcription factor 4): S188 up

Proteins with sites that go down (65):
- A9Z1X7: S778 down
- ABCF1 (ATP binding cassette subfamily F member 1): S166 down
- ADAR (adenosine deaminase RNA specific): S825 down
- AJUBA (ajuba LIM protein): S263 down
- ASMTL (acetylserotonin O-methyltransferase like): S239 down
- C11orf58 (chromosome 11 open reading frame 58): S17 down
- C8orf33 (chromosome 8 open reading frame 33): T19 down
- CCNT2 (cyclin T2): S480 down
- CDC25C (cell division cycle 25C): T48 down
- CDCA3 (cell division cycle associated 3): S29 down
- CDKN1A (cyclin dependent kinase inhibitor 1A): S130 down
- CHAF1A (chromatin assembly factor 1 subunit A): S772 down
- CNOT12 (CCR4-NOT transcription complex subunit 12): S672 down; S1385 down
- CRTC3 (CREB regulated transcription coactivator 3): S62 down
- CSNK1D (casein kinase 1 delta): S331 down
- CSPP1 (centrosome and spindle pole associated protein 1): S459 down
- CTNND1 (catenin delta 1): S320 down
- DHPS (deoxyhypusine synthase): S4 down
- EIF3F (eukaryotic translation initiation factor 3 subunit F): S258 down
- EIF4ENIF1 (eukaryotic translation initiation factor 4E nuclear import factor 1): S670 down
- EIF5B (eukaryotic translation initiation factor 5B): S1168 down
- EPB41 (erythrocyte membrane protein band 4.1): S709 down
- FLNB (filamin B): S1505 down
- GOLGA2 (golgin A2): S37 down
- HIRIP3 (HIRA interacting protein 3): T84 down
- HNRNPA2B1 (heterogeneous nuclear ribonucleoprotein A2/B1): S201 down
- HSF1 (heat shock transcription factor 1): S363 down
- HSP90AB1 (heat shock protein 90 alpha family class B member 1): S255 down
- HUWE1 (HECT, UBA and WWE domain containing E3 ubiquitin protein ligase 1): S3555 down
- ITGB4 (integrin subunit beta 4): S1474 down; S1518 down
- LRCH4 (leucine rich repeats and calponin homology domain containing 4): S457 down
- MACO1 (macoilin 1): S332 down
- MARCKSL1 (MARCKS like 1): S104 down; S36 down
- MBD3 (methyl-CpG binding domain protein 3): S85 down
- MLF2 (myeloid leukemia factor 2): S238 down
- NCOA5 (nuclear receptor coactivator 5): S9 down
- NOL7 (nucleolar protein 7): S133 down
- NUCB1 (nucleobindin 1): S86 down
- OSBPL11 (oxysterol binding protein like 11): S181 down
- PABIR2 (PABIR family member 2): S25 down
- PDLIM5 (PDZ and LIM domain 5): S137 down
- PHF6 (PHD finger protein 6): S155 down
- PKP3 (plakophilin 3): S95 down
- PLEKHO2 (pleckstrin homology domain containing O2): S390 down
- PROX1 (prospero homeobox 1): S511 down
- PXN (paxillin): S303 down
- RALGPS2 (Ral GEF with PH domain and SH3 binding motif 2): T290 down
- RAPGEF6 (Rap guanine nucleotide exchange factor 6): S1494 down
- RBM12B (RNA binding motif protein 12B): S254 down
- RPAIN (RPA interacting protein): S7 down
- RSF1 (remodeling and spacing factor 1): S570 down
- SETD2 (SET domain containing 2, histone lysine methyltransferase): T2056 down
- SH3RF3 (SH3 domain containing ring finger 3): S381 down
- SIPA1 (signal-induced proliferation-associated 1): S67 down
- SMARCA5 (SNF2 related chromatin remodeling ATPase 5): S116 down
- SRF (serum response factor): S224 down
- SRGAP3 (SLIT-ROBO Rho GTPase activating protein 3): S874 down
- UBAP2L (ubiquitin associated protein 2 like): S416 down; S609 down
- UBE2O (ubiquitin conjugating enzyme E2 O): S401 down
- UBTF (upstream binding transcription factor): S389 down
- USP20 (ubiquitin specific peptidase 20): S413 down
- USP24 (ubiquitin specific peptidase 24): S1141 down
- ZC3HC1 (zinc finger C3HC-type containing 1): S370 down; T28 down
- ZNF609 (zinc finger protein 609): S433 down
- ZYX (zyxin): S259 down

Proteins with sites that go both ways (4):
- ATAD2 (ATPase family AAA domain containing 2): S342 down; S41 up
- SRRM2 (serine/arginine repetitive matrix 2): S2581 down; S1857 down; S2702 up
- AHNAK (AHNAK nucleoprotein): S5077 down; S210 up
- LRRFIP2 (LRR binding FLII interacting protein 2): S328 down; S320 up

Signature: CI-994
